# CRCGN015_MCF10A.WT.HP_24H:G17

Organism: Homo sapiens
Source: Harmonizome dataset Carcinogenome Chemical Perturbation Carcinogenicity Signatures
Set type: small molecule perturbation
Association: gene-small molecule perturbation associations by differential expression of gene following small molecule perturbation
Measurement: gene expression by L1000 assay

sirolimus 3.33 um perturbation at 24 h in MCF10A.WT.HP (Carcinogenome)

Increased expression (41):
MAMLD1, SCCPDH, TGFBR2, TCTN1, MYC, PPARG, CIAO3, AGR2, TBX2, WIF1, NT5E, ADGRE5, HMGA2, SNAP25, FHL2, PDIA5, S1PR4, MSRA, DUSP4, DUSP6, CXCL2, DCBLD2, TSPAN4, PWP1, FOSL1,
COMP, ADH6, CYBRD1, STK10, VAX2, P4HA2, TMEM50A, SCRG1, ERLIN1, ZW10, ZDHHC14, NME4, DECR2, INTS13, ITGA2, IGF2BP2

Decreased expression (35):
ALDOC CDPF1 PRR15L CRK INSIG1 TUBA4A GDF15 HSPB1 SH3D19 DDIT4 PIK3C2B PMM2 TLK2 S100A4 S100A8 SESN1 CIAPIN1 PUF60 STAP2 PPID RNF139 VPS37C PHACTR4 MLLT11 MSMO1
SNCA NLRP2B MAPK6 VAV3 ITGAE AGL B4GAT1 ABHD4 LBR TUFT1
